# BRD-K37764012_PF-3758309_HEPG2_24_h_3.33_um

Organism: Homo sapiens
Source: Harmonizome dataset LINCS L1000 CMAP Signatures of Differentially Expressed Genes for Small Molecules
Set type: small molecule perturbation
Association: gene-small molecule associations by differential expression of gene following small molecule perturbation
Measurement: gene expression by L1000 assay

Increased expression (101):
1060P11.3, ABCC10, ABHD2, ABHD4, AKAP8L, ARHGAP6, ASCC3, ATP6AP1, ATP6V0E1, BAG3, BECN1, CCDC92, CCND2, CD52, CD59, CDC42, CDIPT, CDKN1A, CEACAM1, CHGB, CLCN4, COL2A1, CST3, CTSA, CTSE,
CTSZ, CXCL11, CXCL13, DHRS7, DNM1L, DRAM1, EPS8L2, F13A1, FABP4, FAM50A, FBP1, FHL1, GALNT10, GBP2, GNS, GSN, GSTM3, H2AC6, H2BC12, H2BC12L, H2BC5, HEBP1, HSPA1A, IGF1R, INPP1,
ISG20, ITGA3, ITGA6, KDM4B, LDOC1, LGALS4, LRP10, MAF, MICAL2, MINDY1, MIR22HG, MMP7, MMP9, OLFM4, OPTN, PARP12, PDZK1IP1, PMEPA1, PRR7, PTX3, PVALB, RIOK3, SCPEP1, SDC4, SERPINA3,
SESN1, SGSH, SIRT3, SMAD3, SMAD7, SOX9, SPATA20, SPINK1, SRC, STN1, STOM, STX3, TFF1, TLR4, TM4SF1, TNFRSF10B, TNFRSF21, TNIP1, TPD52, TPP1, TPST2, TRIM22, TWF2, YPEL5, ZMAT3,
ZNF91

Decreased expression (145):
USP1, ZWINT, CENPU, POLE2, MCM5, TK1, UBE2C, GGCT, CCNE1, GPNMB, MAL, MSH6, MCM6, MELK, PAICS, CFH, SKP2, MUC16, CPB2, MCM4, MCM7, SCD, ASF1B, MCM3, HSPA2,
TFDP1, PBK, SERINC5, CADM1, IGL, CDH1, ASPM, COL6A1, MATN2, ALDH2, COL6A2, HADH, DTL, EXOSC4, KIF15, TRIP13, SEPHS1, HNRNPA3, PDGFRA, GLDC, EPCAM, SERPINF1, HMMR, CTSK, HBB,
SERPINB2, NREP, IDH2, IGLL3P, DCK, VTCN1, RRM2, HMGCS1, VRK1, XIST, LTF, CDC6, FABP5, FEN1, SRSF7, PTN, IL1R1, MPZL2, LUM, CENPA, MCM2, MAD2L1, COL1A2, MCAM, FABP7,
NR1H2, CCNA2, PYCR1, SORL1, MKI67, GINS2, DLGAP5, ASPN, PCCB, IGHM, THBS2, VCAN, NUSAP1, MYB, RAPGEF5, TMPO, STXBP6, RAB20, CHEK2, MYBL2, FOXM1, HMGB2, POLG2, CST6, NR2F2,
IGF2BP3, LOC100505650, PLK1, KLK6, SCGB2A1, TUBB, IL1R2, TCF4, RFC3, MFAP5, EIF4EBP1, RFC4, SMC4, CDCA4, SFRP1, ANP32E, PSAT1, TNC, S100A7, C4BPA, MSH2, TOP2A, CIT, BIRC5, JCHAIN,
TRMT5, PCLAF, DEFB1, CLIC3, CDC25A, CENPF, NID2, TPPP3, GAL, ADI1, GINS1, AUTS2, LSM6, PHGDH, NTS, STMN1, CDK1, COMP, FOLR1, SPP1
